K562 TAK-901 100NM 24H
Homo sapiens, Enrichr library Sciplex Drug Perturbation Signatures 2025

Set type: genes differentially expressed after treatment with a drug or compound
Resource: https://jaspar.elixir.no/

Up-regulated or higher (499):
ABCC4 ABCC5 ABHD3 ACVR1 ACYP2 ADAM10 ADAMTS6 ADGRB3 ADIPOR2 AFF1 AGAP1 AGO3 AGPAT4 AHDC1 AKAP10 AKIRIN1 AMMECR1 ANK1 ANKFY1 ANKRD16 ANKRD17 ANO10 ARHGAP24 ARHGAP28 ARHGEF11
ARHGEF12 ARID4B ASAP1 ASH2L ASXL1 ATF7IP2 ATM ATP11B ATP5MG ATP6V0A1 ATP6V1H ATXN2 BAZ2B BBX BCAS3 BICD1 BICRAL BLVRB BMP2K BMPR2 BNIP3L BPTF BRAF BRIP1 BSDC1
BTF3L4 CA8 CALN1 CAMKMT CASTOR2 CBR4 CCAR1 CCDC138 CCM2 CD2AP CD84 CDC42BPA CDK13 CDK17 CEP57L1 CFAP20DC CFAP70 CHORDC1 CHPT1 CLASP1 CLCN3 CLOCK CMC4 CMTM4 CNNM2
COG5 CORO2A CPED1 CPNE8 CPPED1 CPQ CREB3L2 CRK CRPPA CSPP1 CTNNAL1 CUL1 CUX1 DCAF6 DDHD1 DDHD2 DENND4A DHDDS DHRS3 DHX29 DIPK1A DMXL1 DNAH14 DNAJB14 DNAJB6
DNAJC6 DNAJC9 DOCK8 DOK7 DPYS DRC8 DTL DYRK1A EDEM3 EHBP1 EIF3B ELAPOR2 ELF2 ELOVL6 ELP4 EMC3 EML2 ENSA EPB41 EPHB4 EPS15 ERC1 ESYT2 EVI5 EXOC4
EYA3 EZR F8 FAM117A FAM222B FAXDC2 FBXL20 FBXO11 FBXO9 FBXW7 FER FGGY FHIT FLOT2 FOXK1 FOXK2 FOXO3 FOXP1 FRYL FYB1 FYCO1 GABRG3 GALM GALNT10 GALNT15
GALNT6 GDNF GNGT1 GOLM2 GPATCH2L GPBP1L1 GPC5 GPR75-ASB3 GRIPAP1 GSE1 GSTO1 GTF2IRD1 GYPC GYPE H2BC15 H4C8 HACD3 HADHB HBE1 HDGFL3 HECTD1 HECTD4 HERC1 HERC4 HIVEP1
HSDL2 HUWE1 HYCC1 IARS2 IFT52 IGF2BP3 IKZF1 INTS6L IRF3 ITGAV JARID2 KANSL1 KAT2B KDM2B KDM6A KEL KIAA0513 KIAA1958 KIF1B KLF3 KLHL23 KLHL24 KMT2A KMT2C KMT2E
KPNA6 LATS1 LCORL LIMD1 LMBR1 LMO2 LMTK2 LRBA LRP12 LTBP1 MACROD1 MAML1 MAN1A1 MAN1A2 MANBA MAP2K5 MAPK1 MAPK8 MARCHF7 MARCHF8 MAST2 MBD5 MBOAT2 MBTD1 MED13L
MFSD2B MIA3 MITF MKLN1 MLXIP MMAB MOB1B MOSMO MPG MRTFA MTHFR MTPN MUSK MXD1 MXI1 MYH10 MYO16 MYO3B MYO9A N4BP2L2 NBEAL1 NCOA1 NCOA3 NCOA6 NECTIN2
NEK1 NETO2 NF1 NFAT5 NFATC2 NIPBL NPEPPS NPRL3 NR2C2 NSD3 NSMAF NSMCE2 NUP214 ODR4 ORAI2 OSBPL8 OSBPL9 PAXIP1 PCDH9 PCNX4 PDCL2 PDE7A PDPK1 PDPR PDS5A
PDSS1 PDZD8 PEAK1 PEX14 PFKFB4 PHF21A PHKB PI4KA PIAS1 PIGN PIGU PIKFYVE PIP5K1B PKN2 PLAGL1 PMM2 POFUT3 POLN POLR1B POU2F1 PPFIA1 PPM1H PPP1R12A PPP1R12B PPP1R21
PPP2R5C PPP3CA PRIM2 PRKAR2B PRKN PRKRIP1 PSMA1 PSPC1 PTCD3 PTGES2 PTH2R PTK2 PTPN4 QKI R3HDM1 RAB10 RAB1A RAB3GAP2 RABGAP1L RAPGEF2 RBBP4 RBM26 RBM33 RBM39 RBM6
RCC1 RELN RERE RETREG3 REV3L RFX3 RFX7 RHD RHOBTB3 RICTOR RIPOR3 RMND1 RNF111 RNF115 RNF138 RNF19A RNF215 RNF38 RNF4 ROBO2 ROCK2 RORA RPAP2 RPL37 RPRD1A
RPS6KB1 RPS6KC1 RPS9 RREB1 RSBN1L RSRP1 S100PBP SAMTOR SASH1 SATB2 SDCCAG8 SELENOF SEM1 SENP6 SERTAD2 SGMS1 SIRAL2 SLC13A3 SLC22A23 SLC25A23 SLC25A37 SLC27A2 SLC2A13 SLC30A9 SLC39A9
SLC44A5 SLCO2B1 SMARCC2 SNAP29 SNX6 SNX8 SNX9 SOD2 SOX6 SPATS2 SPC25 SPECC1 SPPL3 SPTLC2 SRPK2 SSH2 SSX2IP ST3GAL2 ST3GAL3 ST8SIA6 STAU1 STK38 STON2 STRBP SYNGAP1
TAF12 TAF2 TANC2 TAOK3 TAPBP TBC1D14 TBC1D5 TBL1X TCF12 TDG TENM1 TET1 TFDP2 TFPI TFR2 THADA THOC2 TIAM2 TLK1 TLK2 TMCO1 TMEM131L TMEM135 TMEM164 TMEM184C
TMEM192 TMEM245 TMOD3 TNIK TNKS2 TNRC6B TOP1 TOR1AIP1 TRAPPC8 TRAPPC9 TRIM24 TRIM33 TRIM66 TRIP12 TRNAU1AP TRPS1 TTBK2 TULP4 TUSC3 TXK UBE2D3 UBE2H UBE2K UBE2O UBE3C
UBE4B UBR1 UBR3 UBXN2A UBXN7 UPF2 USP15 USP24 USP28 USP3 USP34 USP37 UVRAG VPS13B VPS54 VWDE WAC WDHD1 WDPCP WDR27 WDR7 WDR70 WDSUB1 WNK1 WWOX
XRN1 YIPF4 ZBTB35 ZC3H8 ZC3HAV1 ZCCHC7 ZDHHC14 ZFAND6 ZFPM2 ZMYND8 ZNF195 ZNF251 ZNF280B ZNF33B ZNF367 ZNF398 ZNF440 ZNF451 ZNF609 ZNF644 ZNF789 ZNF804B ZRANB3 ZZZ3

Down-regulated or lower (498):
MYCBP2 KIF15 CDIN1 PPIB CHD1 NOL4L CAPRIN1 RALY MSI2 BRIX1 TLN1 FKBP5 GPR107 SPATS2L TMEM209 MARCHF3 RPL7A MLEC GBE1 ANKRD11 RPL28 EIF3A CDKAL1 PLIN4 CASS4
HSPH1 TCOF1 CMSS1 NAP1L1 RANBP1 STAT5B SLC7A11 ZEB1 RAB31 PHB2 EPRS1 MAGT1 F2RL3 CCT5 MAP4 CDC25C SMCHD1 DENND5A GFPT1 TMEM116 FANCD2 SESN2 NCKAP1 ARIH1 DCAF7
EIF3J ERI3 PTPN7 CENPN VCP FKBP14 KIF13A KMT5B LOC112694756 TPX2 HMGA1 CHD4 SLC25A3 FLT1 CSDE1 KCTD11 ACACA ADGRV1 TUBB EIF1 IARS1 FAF1 GAB2 THRAP3 GTF2H1
AGPS LONP1 ACSL3 MCAM SQLE CBL UBC CBFA2T3 RPS19 SMYD3 CDCP1 PRKCA CENPF SLA2 POLH TOPBP1 LIMS1 VGLL4 ATG7 HPCAL1 KDELR1 PPARD CDK12 USP48 HSP90B1
MTHFD1L DNM2 SUCO EIF3I SREBF1 SEPTIN9 NUP205 TTC3 CALR RUNX1 MBNL1 WARS1 SFSWAP RSL1D1 SSBP2 SUCLG1 SMARCC1 VIM SON BRD4 ECI1 SBF2 SUSD1 RPS7 SRSF4
TBC1D23 TUBB6 EIF4B STAT5A MDC1 SAMSN1 PSMD8 GAPDH SLC3A2 SNRNP70 ABL2 SFPQ RPSA TBC1D4 RPL32 RBMX NBAS VASP KCNQ5 ST6GAL1 SAFB MAP3K14 SLC35D4 PHGDH LRP8
SEMA3A LRRFIP1 RPS16 KIF2C CLIP2 ENO1 PARN IPO7 RPS15 TAC4 GALNT1 HNRNPC HSPD1 LMNB1 ESRRB SLC1A5 PSMB2 POM121C DCHS2 PPP2R2A RNF216 RPS8 SENP5 IQGAP1 DLK1
LYRM4 FAM168B MTIF2 HSPA9 SCMH1 EIF4G2 TGFB1 URB1 GFM1 MCM3AP SOS1 SARS2 RPS2 MACF1 XPR1 USP14 KIF20B UBR2 MORF4L2 TPR PARPBP SPTBN1 FLNB YWHAB CABIN1
G3BP1 SLC6A8 BAZ1B EIF4G3 FOXJ3 PTPN1 HNRNPR RPS17 NPTN NOC2L RPS21 SSR1 LMNA NFATC2IP DEK TCP1 SPRED2 UCK2 TAGLN2 UBA2 MYDGF DNMT3B PPM1G SORT1 MINDY2
SACK1A P4HA1 UBL4A WT1 CNTNAP2 NAA50 MEF2C RNF213 ADD3 MTCL2 IGF2BP2 PABPC1 FCGR2A YWHAG KIF14 SCN9A MVD NDUFS4 SMARCAD1 AHCYL1 HMGCS1 DDX56 SREBF2 RHOH MACC1
HADHA AAGAB BCAT1 MAP7D3 P4HB CDC42 FTL RPS5 ATXN2L ATP5MC3 EGFL7 LMAN1 AARS1 RABL6 RACK1 RTN4 CCT3 SRGN YES1 ALG8 FDPS MRPS27 AAK1 PTGES3 JMJD1C
KRT8 CNOT1 SCG3 ASPM CEP290 MYL12A LDHA SDHB SLC6A6 SPIDR RPL30 NIBAN1 FNDC3B RPLP2 KPNB1 HSPG2 DNA2 IMMT SERBP1 RFX2 GNAS P2RX1 POGZ PTP4A3 ALDH1A2
NUSAP1 INSIG1 DSCC1 IGF2BP1 PPP4R3B KNTC1 NUCKS1 AFG2A NRF1 PRDX5 PLOD1 TMEM87A MKI67 RPL19 SRRM2 CCNI POFUT1 PDCD6IP SH2B3 PRKDC MIB1 RBM15 DYNC1H1 HSP90AA1 ZNF41
NMT1 CKAP5 RYR1 ADAMTS14 HOMER1 SLC25A1 CERS6 RBBP6 LRIF1 KIF2A HSPA5 RAD21 SMC1A SUPT6H TRIM28 CANX YARS1 TASOR2 ATP2A2 IMMP2L RAB11FIP1 PRRC2C CCDC47 LRRC8B SDF4
MAML2 HSP90AB1 ZNF611 PDE4DIP RPL37A GABRE BACH2 SFMBT2 NCAM2 SLC38A1 SLC38A10 ITGB5 TMEM273 ANKRD13A MEIS2 GART CLASP2 CTSC SEL1L3 GOT2 CCNY PUS7 ACO2 NVL PTGER3
GRB10 SLC39A11 RPL27A PDCD11 ARL8B UBAC1 NFE2L2 CSE1L GOLGA2 TIMP1 EIF2S2 PTPRS MYADM API5 DIAPH1 CD81 SLC2A3 BRCA1 RTN3 NUP107 U2SURP RPS12 RANBP2 RCOR1 HNRNPU
LARP1 KRT18 USO1 CSNK1A1 ECE1 FN1 CEP350 FOSL1 UBE2R2 PSMB1 IGF2R SSR4 CHD7 RHOC KAZN KLHDC10 EIF4G1 SND1 CFAP161 PDIA6 BHLHE40 SCD DDX24 PPP2R5A AIG1
HDLBP UBXN4 CAPN2 PTPN12 PA2G4 TRAP1 DDX46 QSER1 SRP72 BCL2L1 NSD1 VCL CDC42SE2 SRMS ASPH RABGAP1 DLGAP3 SIL1 LSG1 BUB1B ACTN4 ATP13A3 NPM1 ADGRE2 CTNNA1
RSRC1 CTBP2 KIF18B NMU ARHGAP21 RPL14 HLCS STIP1 DHCR7 BCOR FLNC BRWD1 ATG13 XPO5 ERGIC1 AP3B1 KPNA2 NONO SEC31A TPM3 USP25 FDFT1 RBM3 XPO1 FLNA
ESYT1 CCDC57 RPTOR SLC5A3 RPL15 TPM4 SRRM1 RNASE1 PDIA3 SET ACSS2 EFTUD2 ARHGAP6 RPL34 LDLR RPLP1 TIMM44 FBXL13 MRPL13 SEC24D GTF2F1 ATP6AP1 PRKCB
